# AB-57-IZ37_10uM

Organism: Homo sapiens
Source: Harmonizome dataset NIBR DRUG-seq U2OS MoA Box Gene Expression Profiles
Set type: drug perturbation
Association: gene-drug perturbation associations by differential expression of gene following drug perturbation
Measurement: gene expression by RNA-seq

Dose=10uM (Novartis)

Increased expression (21):
- FAU (FAU ubiquitin like and ribosomal protein S30 fusion)
- BEST1 (bestrophin 1)
- ROMO1 (reactive oxygen species modulator 1)
- FTL (ferritin light chain)
- RPLP1 (ribosomal protein lateral stalk subunit P1)
- RPS17 (ribosomal protein S17)
- RPS14 (ribosomal protein S14)
- RPS15A (ribosomal protein S15a)
- RPL13A (ribosomal protein L13a)
- FTH1 (ferritin heavy chain 1)
- MT1E (metallothionein 1E)
- NQO1 (NAD(P)H quinone dehydrogenase 1)
- MRPL52 (mitochondrial ribosomal protein L52)
- RPLP2 (ribosomal protein lateral stalk subunit P2)
- ATP6V0B (ATPase H+ transporting V0 subunit b)
- RPL37 (ribosomal protein L37)
- RPL27A (ribosomal protein L27a)
- RPS16 (ribosomal protein S16)
- C19orf33 (chromosome 19 open reading frame 33)
- COX5B (cytochrome c oxidase subunit 5B)
- TXNRD1 (thioredoxin reductase 1)

Decreased expression (1):
RHBDD3
